Organism: Homo sapiens
Source: Harmonizome dataset CMAP Signatures of Differentially Expressed Genes for Small Molecules
Set type: small molecule perturbation
Association: gene-small molecule associations by differential expression of gene following small molecule perturbation
Measurement: gene expression by microarray

Increased expression (99):
VGLL3, GPR4, ZKSCAN3, DAPK3, CCDC186, LYL1, AGPAT4, IDI2-AS1, TAOK2, HMOX1, HIPK2, TBX19, NOL12, SGCD, PILRA, ELOVL5, C9orf40, BMP4, REST, WFDC2, PLK3, NAAA, CTC1, HIRA, PPP3R1,
MAPT, L3MBTL1, PDGFRA, PSG4, YIPF6, PCSK7, ACACB, ZNF385D, MYO1D, CDC14A, ZNF512B, ARIH2, LRRN2, HOOK1, EPS8L1, HOXB5, FLJ21369, DZIP1, MEF2A, TDRKH, DAXX, ZFHX2, SSBP3, C1R, KRAS,
TG, PKP1, RALGDS, TSKU, PRPH, ZMIZ2, ANP32A-IT1, SEMA4G, BEGAIN, HLA-DPA1, MIIP, PWAR5, SMG7, MED14, PPP2R1B, NR2F2, DCAF4, AP2B1, ABCG1, IKZF5, TRPC1, CDADC1, MGC12488, PASK, COBL,
TRIM14, WDR19, CEP290, PRB1, JUN, C1QL1, RBM19, PIP5K1A, MTF2, FAAP24, OR7E156P, SF1, CD68, DEPP1, PCDH11Y, MUC3B, SOX13, RGS4, CYRIB, SARS2, TTC39A, QTGAL, INHBA, HEG1

Decreased expression (100):
- ABHD17B (abhydrolase domain containing 17B, depalmitoylase)
- AFF4 (ALF transcription elongation factor 4)
- APOLD1 (apolipoprotein L domain containing 1)
- ARHGEF26 (Rho guanine nucleotide exchange factor 26)
- ATAT1 (alpha tubulin acetyltransferase 1)
- BCL2L2 (BCL2 like 2)
- BMERB1 (bMERB domain containing 1)
- C1orf105 (chromosome 1 open reading frame 105)
- CCL20 (C-C motif chemokine ligand 20)
- CCN2 (cellular communication network factor 2)
- CD82 (CD82 molecule)
- CDC45 (cell division cycle 45)
- CDKN2D (cyclin dependent kinase inhibitor 2D)
- CDON (cell adhesion associated, oncogene regulated)
- CMKLR2 (chemerin chemokine-like receptor 2)
- CNGB3 (cyclic nucleotide gated channel subunit beta 3)
- CNNM1 (cyclin and CBS domain divalent metal cation transport mediator 1)
- CPAP (centrosome assembly and centriole elongation protein)
- CPEB1 (cytoplasmic polyadenylation element binding protein 1)
- CPVL (carboxypeptidase vitellogenic like)
- DBF4 (DBF4-CDC7 kinase regulatory subunit)
- DBF4B (DBF4B-CDC7 kinase regulatory subunit)
- DHX35 (DEAH-box helicase 35)
- DNAJA4 (DnaJ heat shock protein family (Hsp40) member A4)
- DNAL4 (dynein axonemal light chain 4)
- DPY19L2P2 (DPY19L2 pseudogene 2)
- EDAR (ectodysplasin A receptor)
- EXOC3 (exocyst complex component 3)
- F3 (coagulation factor III, tissue factor)
- FANCF (FA complementation group F)
- FNTB (farnesyltransferase, CAAX box, subunit beta)
- GALK1 (galactokinase 1)
- GAMT (guanidinoacetate N-methyltransferase)
- GCNT2 (glucosaminyl (N-acetyl) transferase 2 (I blood group))
- GNB1L (G protein subunit beta 1 like)
- GPATCH3 (G-patch domain containing 3)
- HOXA1 (homeobox A1)
- HOXB9 (homeobox B9)
- HSD17B2 (hydroxysteroid 17-beta dehydrogenase 2)
- HYAL3 (hyaluronidase 3)
- IGFBP1 (insulin like growth factor binding protein 1)
- IRAK4 (interleukin 1 receptor associated kinase 4)
- ISL1 (ISL LIM homeobox 1)
- KIAA1549L (KIAA1549 like)
- KLHL28 (kelch like family member 28)
- KMT5A (lysine methyltransferase 5A)
- KRT6B (keratin 6B)
- KYAT1 (kynurenine aminotransferase 1)
- LMAN1 (lectin, mannose binding 1)
- LMO7 (LIM domain 7)
- LRP3 (LDL receptor related protein 3)
- LRRC61 (leucine rich repeat containing 61)
- MANBA (mannosidase beta)
- MBTPS2 (membrane bound transcription factor peptidase, site 2)
- MFSD11 (major facilitator superfamily domain containing 11)
- MRNIP (MRN complex interacting protein)
- NFKBIA (NFKB inhibitor alpha)
- NPY1R (neuropeptide Y receptor Y1)
- NT5M (5',3'-nucleotidase, mitochondrial)
- ODF2 (outer dense fiber of sperm tails 2)
- OSR2 (odd-skipped related transciption factor 2)
- PODXL2 (podocalyxin like 2)
- POLR1F (RNA polymerase I subunit F)
- POLR1HASP (POLR1H antisense, pseudogene)
- PPIP5K1 (diphosphoinositol pentakisphosphate kinase 1)
- PRR7 (proline rich 7, synaptic)
- PSKH1 (protein serine kinase H1)
- QSER1 (glutamine and serine rich 1)
- REM1 (RRAD and GEM like GTPase 1)
- RNF146 (ring finger protein 146)
- RNF19A (ring finger protein 19A, RBR E3 ubiquitin protein ligase)
- RNPEPL1 (arginyl aminopeptidase like 1)
- S1PR1 (sphingosine-1-phosphate receptor 1)
- SALL2 (spalt like transcription factor 2)
- SCAI (suppressor of cancer cell invasion)
- SCAMP3 (secretory carrier membrane protein 3)
- SCN1B (sodium voltage-gated channel beta subunit 1)
- SLC46A3 (solute carrier family 46 member 3)
- SLC5A2 (solute carrier family 5 member 2)
- SMUG1 (single-strand-selective monofunctional uracil-DNA glycosylase 1)
- SNAP29 (synaptosome associated protein 29)
- SPIDR (scaffold protein involved in DNA repair)
- SPSB1 (splA/ryanodine receptor domain and SOCS box containing 1)
- STK16 (serine/threonine kinase 16)
- TFAP4 (transcription factor AP-4)
- TMEM50B (transmembrane protein 50B)
- TMEM8B (transmembrane protein 8B)
- TNFRSF8 (TNF receptor superfamily member 8)
- TRPV6 (transient receptor potential cation channel subfamily V member 6)
- TSPAN2 (tetraspanin 2)
- TTC9 (tetratricopeptide repeat domain 9)
- TUBA3C (tubulin alpha 3c)
- XYLT2 (xylosyltransferase 2)
- YARS2 (tyrosyl-tRNA synthetase 2)
- YY2 (YY2 transcription factor)
- ZFYVE16 (zinc finger FYVE-type containing 16)
- ZNF134 (zinc finger protein 134)
- ZNF141 (zinc finger protein 141)
- ZNF222 (zinc finger protein 222)
- ZNF665 (zinc finger protein 665)

Gene set: meclofenamic acid-2128
